Organism: Homo sapiens
Source: Enrichr library Gene Perturbations from GEO
Set type: genes differentially expressed after knockdown, knockout, mutation or overexpression of the named gene
Resource: http://www.ncbi.nlm.nih.gov/geo/

Up-regulated or higher (188):
ACTG1P4, ADISSP, AFAP1L2, AKAP12, ANP32A, ARHGAP22, ARHGEF3, ARHGEF35, ARTN, AXL, B3GNT5, BAG2, BCAR3, BCAS2, BCAT1, BORA, CARD10, CCDC86, CCN1, CCN6, CCND2, CDC20, CDCA5, CDKN2A, CEMIP2,
CEP15, CIBAR1, CKAP2L, CNTNAP2, COL4A1, CSF3, CSRP2, CSTF2, CTNNAL1, CTNNBL1, CYCSP52, CYGB, CYP27B1, DCBLD2, DKC1, DKK1, DKK3, DLL1, DNTTIP2, DPYSL3, DUSP5, EHD4, ELOA, ERAP2, ETS1,
EXOSC3, EXOSC8, F2RL1, FAT2, FBN2, FERMT1, FEZ1, FGFBP1, FJX1, FKBP11, FKBP5, FLI1, FOXD1, FRMD4A, FST, GADD45A, GFM1, GJA1, GNA15, GPR87, GPSM2, GSDME, GSPT2, GSTT1, GTF2H2,
HAS3, HCLS1, HMGA2, HS3ST2, HTRA1, IFITM3, IGFBP7, IL13RA2, IL1A, IL1B, IL24, IRF6, KRT14, KRT5, KRT6A, KRT6B, KRT6C, LIMA1, LIX1L, LOC649330, LPAR1, LPXN, LYAR, MAMDC2, MAOA,
MAP3K7CL, MARCHF4, MCOLN2, MIR574, MIR646HG, MMP1, MRPL3, MT1F, MT1G, MT1X, MTAP, MTSS1, MYH10, NIBAN1, NLRP3, NOP56, NRCAM, NUP107, NXN, NXT1, PBDC1, PCSK9, PLAU, PLCH2, POLR3F,
PROCR, PROSER2, PRSS23, PRSS3, RAB38, RAD51AP1, RAI14, RFTN1, RGS2, RIN2, RPS23, RPS6KA4, RPS7, RTTN, S100A2, SACK1D, SERPINB2, SERPINE1, SH2B3, SLC1A3, SLC26A2, SLC2A6, SLC35E3, SLC35G2, SLFN11,
SNAI2, SNAR-A1, SNCA, SNORD17, SNORD3D, SNRPB2, SOCS2, SOX7, SPARC, SPHK1, SRPX, STMN3, SYK, TBC1D2, TCEAL9, TENT5B, TFPI2, TGFA, THBS1, THY1, TMEM156, TNFRSF6B, TPM3P9, TPST1, TPST2,
TPX2, TRAM2, TRIP13, TRMT6, TRNP1, TSPAN5, TUBB2A, TUBB6, UAP1, WNT7A, XRN2, ZBED2, ZNF679

Down-regulated or lower (412):
ABCB6, ABCC2, ABCC3, ACAA2, ACKR3, ACOX2, ACSL1, ADGRF1, AGR2, AKR1B1, AKR1B10, AKR1B15, AKR1C2, AKR1C3, AKR1C4, ALDH3A1, ALDH3A2, ALDH5A1, ANGPT1, ANKRD33, ANPEP, APRT, ARHGAP32, ARID5B, ARK2C,
ARL14, ART3, ASS1, ATOSA, ATP5MK, ATP6V0E2, ATP6V1B1, AZGP1, BAIAP2L2, BAMBI, BCKDHA, BCL3, BCL6, BCO1, BDKRB1, BGN, BHLHE41, BIN1, BNIP3L, BRI3, BSPRY, BTG1, C1QTNF1, C3, C5orf46,
CA2, CA9, CALB2, CAT, CCL20, CD14, CD163L1, CD70, CDC42EP4, CEACAM1, CEACAM6, CELSR3, CES1, CFB, CFD, CHCHD10, CHD9, CHST15, CHURC1, CITED2, CKLF, CLCA2, CLCF1, CLDN1, CLDN7,
CLDN8, CLIC3, CLN3, CNFN, CNKSR3, COBL, COL8A1, COX7A1, COXFA4L3, CPA4, CPVL, CRABP2, CREBRF, CREG1, CRIP1, CSGALNACT1, CST6, CSTB, CTSD, CTSH, CTSO, CTXN1, CXADR, CXCL8, CXXC5,
CYB5A, CYBA, CYBRD1, CYP1A1, CYP1B1, CYP24A1, CYP4X1, DBNDD1, DDIT4L, DECR1, DECR2, DEFB1, DENND11, DENND2D, DIO2, DNAL4, DPP7, ECH1, ECHDC3, ELF3, ELL2, ELL3, EPDR1, EPHX1, EPHX4,
ERVMER34-1, ETFB, ETFDH, EVPL, EXT1, F12, FABP4, FAM234A, FAP, FBP1, FBXL16, FBXO32, FGF2, FTH1, FTH1P3, FTL, FUT3, FXYD3, GABARAPL1, GABRE, GATA3, GBP2, GCHFR, GCNT3, GDF15,
GDPD3, GLB1L2, GLMP, GLRB, GLRX, GLS, GNE, GPNMB, GPX2, GSE1, GSTK1, H1-2, H2AC18, H2AC19, H2AC20, H2AJ, HBP1, HES4, HLA-B, HMGCS2, HOXA5, HOXA9, HS6ST2, HSBP1, HTATIP2,
ID3, IDH1, IDH2, IFNGR1, IGFBP3, IGFBP6, IL17C, IL20RB, IL6, IMPA2, IRF2BPL, IRX3, IRX5, ITGB2, ITM2C, KCTD13, KCTD20, KIF13B, KLHL22, KLHL24, KLK5, KRT15, KRT16, KRT16P2, KRT24,
KRT8, KRT80, KRTCAP3, KYNU, LAGE3, LAPTM4B, LCN2, LCP1, LEMD1, LGALS7B, LIMCH1, LOC644936, LOX, LPL, LRP3, LXN, LY6E, LYPD3, MAFB, MALL, MANSC1, MAP1LC3B, MAPK3, MARCKSL1, MBOAT7,
MFGE8, MFSD1, MGMT, MGP, MGST2, MIR100HG, MSLN, MSRB1, MSRB2, MUC1, MVP, MYEOV, NAMPT, NAT14, NCCRP1, NCOA7, NDUFA3, NHERF1, NICN1, NINJ1, NIPSNAP1, NMB, NME3, NME4, NOTCH3,
NOX5, NPEPL1, NQO1, NR4A2, NSMCE1, NUCB1, NUP210, NUPR1, OPN3, OSGIN2, OXR1, P3H2, PADI4, PAM, PAPPA, PCBD1, PCED1B, PCMTD1, PCOLCE2, PCSK5, PDGFC, PDK4, PDZK1IP1, PGD, PI3,
PINK1, PIR, PITX1, PKM, PLAAT3, PLAAT4, PLAC8, PLCXD3, PLPP2, PLXDC2, PNLIPRP3, POGLUT3, PON2, PPL, PROM2, PSCA, PTGES, PTGS2, PTK6, PTMS, PTOV1, PTPRK, QPCT, RAB26, RAP1GAP,
RARRES1, RBM47, RDH10, RERG, RGCC, RHBDD2, RHBDF1, RNA18S5, RNF24, ROS1, RPL13A, RPL28, S100A4, S100A7, S100A8, S100A9, S100P, SAT1, SCARNA9, SCG5, SCOC, SCPEP1, SEL1L3, SEMA3C, SEMA6A,
SERPINA3, SERPINB4, SERPINE2, SH3PXD2B, SHROOM3, SIPA1L2, SIX5, SLC16A14, SLC16A4, SLC16A5, SLC25A37, SLC33A2, SLC35E2B, SLC44A3, SLC6A14, SLC9D1, SLITRK6, SLPI, SMIM14, SMIM19, SNCAIP, SOD2, SOX4, SPACA6, SPOCK1,
SPRR1A, SPRR1B, SPTSSA, SQSTM1, SRGN, STC1, STC2, SYNE4, TBL1X, TCN1, TEAD2, TENT5A, TIMP2, TLCD1, TLR1, TM7SF2, TMC4, TMC6, TMEM125, TMEM132A, TMEM134, TMEM139, TMEM179B, TMEM187, TMEM205,
TMEM219, TMEM42, TMEM45A, TMT1A, TNC, TNFAIP2, TNFRSF11B, TNFRSF21, TNFSF9, TNS3, TP53INP1, TRAPPC6A, TRIB1, TRIB2, TRIM2, TSKU, TST, TTYH3, TXNIP, TXNRD1, TYMP, UBE2D4, UBR5, VASN, VGF,
VSIG10L, WFDC2, WNT5A, XDH, XIST, YPEL3, YPEL5, ZC3H12A, ZFPM1, ZNF217, ZNF428, ZNF581

Gene set: ATM KD human GSE54268 sample 688
Study: GSE54268
